BRD-K12239796
Homo sapiens, Harmonizome dataset LINCS L1000 CMAP Chemical Perturbation Consensus Signatures

Set type: small molecule perturbation
Association: gene-small molecule associations by differential expression of gene following small molecule perturbation
Measurement: gene expression by L1000 assay

Increased expression (306):
UNG, RASSF8, EYA4, LLPH, MRPL41, H4C7, ASPA, USP49, DNAJC28, FZD9, COX16, SLC8A1, ARHGAP28, HOXA7, EXO5, IRGC, NUP88, TRPM8, FBXO24, RRP15, NDUFS6, ATPAF2, SCN7A, DCHS1, ATXN3L,
AGBL5, ANGEL2, NPFFR1, FARS2, TAS2R9, FGF20, LRIT1, TREH, MRPS15, INSL6, GIMAP6, ABCA8, POP4, TMBIM4, PAX3, ETNK2, POMT1, GALNT8, TTC38, DNALI1, HROB, NDUFA9, TUBGCP5, INSL3, DEFA5,
ACHE, CAPZA1, TBCCD1, RPGRIP1, TAF11, CCNJL, TSSK2, SSTR3, INHA, OPRD1, TACO1, CLSPN, CDC14A, MMP10, CCIN, CCR3, LPAR6, MYH15, TRAPPC13, C22orf31, CCAR2, RHOBTB3, ZNF221, PDHX, TRPC3,
TRPC5, S1PR2, PLEKHA4, IFI35, RGR, C5orf15, GSC2, CRYBA1, SLC1A7, CCDC91, DIS3, PFDN6, BIRC5, EIF2D, DEGS1, LANCL2, YARS2, BBS10, HOXD12, MRPL2, RBM8A, ONECUT2, TMEM223, FANCC, CPNE6,
POGLUT1, SCRT1, FN3K, PPT1, ALX4, LHX5, RBMS3, RWDD1, SNX29, ZP2, MTSS2, ASTN2, MTRR, PCDHA10, HTR1B, NPBWR2, SLC25A11, MATK, CIAO3, LEPROT, ACOT8, H2AC18, SMIM2, ERAL1, SUPT3H,
HAPLN2, HOXD13, HOXA6, PCDHGC3, DSTYK, SOX1, HOXA4, POU4F3, GDF11, MUC3A, ANKRD2, CATSPERG, C12orf43, ASPSCR1, CEP112, MOB1A, GZMM, HMGN4, SCN4A, CD7, RABIF, ST8SIA3, PCDHGA1, MLLT1, NEUROG2,
ESR2, NEFH, CHRNA4, EIF2B3, OTULINL, TEX13A, KLK15, PART1, KLHL11, SSTR1, PIN1, PDCD2, TOP3A, GPD1, PIGB, PDHA2, SLC25A46, SPATA6, POU3F3, DUSP21, KCNB2, VHL, ELP6, CRYBB3, TXN2,
NAT8B, ZNF35, TAF1B, MICALL2, TUB, CBX3, GET3, SENP5, CADM4, PREX2, GLB1L, SNCG, LFNG, FANCL, SUOX, HCFC2, LBX1, PRM1, CROCCP3, ZBTB20, ASB8, LSM14A, TBX5, PAK2, DGCR6L,
NOL10, SULT1B1, ABO, GLRA1, ATP5MC1, TRIM3, PRDM8, SLC26A1, GIPC2, ARL15, EPO, DSN1, MRPS14, CDC7, OXCT2, RBMY2FP, DKK4, PIWIL2, ALG3, MRPL58, PSMB8, TP53AIP1, GRM8, RAD51D, SIGLEC9,
BPNT1, KIAA1614, HSDL2, CLEC1A, NDUFB7, SNRNP35, P2RX6, AOAH, FXN, OCM2, KIF11, C1QTNF1, ERBB2, ST3GAL4, DNAJC8, C17orf75, RAP2C, SPRYD7, EMC6, SYNGR4, RNF5, FBXL15, CEP295, HTR7P1, HOXB8,
INTS7, PPP2R3C, NABP2, TRA2B, ASCL2, INSM1, OTOR, NAGLU, ATXN7L1, TRIAP1, PRR15L, MRPL28, ERGIC2, KCNJ3, SDHAP1, GRIK1, PRLH, FGL2, NPPC, KLHDC8A, TMUB2, CCDC57, EMC1, HIC1, IFNAR1,
ZMAT3, CCDC144A, CNGA3, NSL1, EFNA2, TCP10L3, SHARPIN, MRPS10, ETAA1, HSD17B8, PPP1R37, ZMYM1, DNAJC15, NLGN1, PPP1R2C, KLHDC2, KLHL4, STEAP4, ACSM1, SNRPE, TEX28, SLC25A10, GINS2, FRMPD1, CCDC134,
ZNF440, TM7SF3, KIR2DL1, PRKACG, COX10, CDCA3

Decreased expression (227):
SERTAD3 PDXDC1 GORASP1 FOSL2 OXSR1 UGP2 INPP5A RPSA PDE4DIP TNFSF9 PMAIP1 AMPD2 BSPRY STIMATE MAEA TRAK1 TSPOAP1 CRY2 MN1 BID DOK4 PDIA5 SIAH2 DAPK1 C2CD2L
ELL HSD17B12 ARHGEF10L TMBIM1 RPL39 AKR1B10 FZD5 SQOR PABPC1 DAAM2 PAPSS1 GAB2 KDM5B RCOR1 RRAGA JAG1 AMFR PLK3 TXNRD1 RPS20 GOLGA4 TRANK1 TESK2 SORBS2 FCHO1
GFPT1 MBOAT2 PILRB FRY LRIG1 CES1 MCF2L DCX STK24 PLCXD1 ARHGEF2 RALGPS1 XBP1 HLX AKAP17A STYK1 DLG4 BCR RIPK2 SEC61A2 PER1 ARID3B P4HA2 GIGYF2 NPHP4
TMEM164 ARHGAP17 IDE ARCN1 TUT4 AKAP9 RAD9A PLCH1 SIK3 PPP6R1 FGFR3 ZBTB43 MAP2K1 RFX3 SCAPER ITCH SEMA4A COL11A1 ELANE PIK3R1 PDCD6IP TSC22D3 EIF1B SLC2A3 SLC23A2
DTX4 SLC2A1 GABRA5 FOXJ2 ZNF862 DDIT4 CEBPB GORASP2 PRDX1 BHLHE40 EPHB6 HIC2 HDLBP EI24 CNNM4 SUPT5H IRS2 ACVR1B SNX27 PLS1 UNC5B SIK1 PKNOX1 CNNM2 DUSP2
MYD88 AHNAK SPTLC2 ENC1 ATRN SKI ETFA SCTR ANKRD17 P4HB DGKD NOL4 NOS1AP STX1A POFUT2 ATOSB PGD JAK1 SIN3B ASPH FBXO41 TAOK3 WBP1L NPTN INF2
VCAN MYRF IDS ARID3A PLEC CEP170B AHCYL1 TCFL5 SLC17A9 ENTPD3 ALDOC SLC9D1 NT5C2 CYFIP2 GNAZ SLC35E1 SLBP CLEC11A TPP2 HGD MON2 LIG4 ARHGAP26 MANF NPIPA1
ADCY2 MAGED1 RPS14 PGM1 KLHL26 HSP90AA1 RPL34 RPS27 CTRL MUC5AC RTCA USP20 FBXL14 RPL9 RPL39L ANXA11 HTATIP2 INSL4 SMAD7 RBM47 FAM171A1 RPS27A MSX1 RASGRP1 TM4SF4
NOP10 ARHGEF18 AOC2 SHANK2 MAP3K9 DHX57 RSRC2 TBXA2R SIPA1L1 NCAN MPO RPS8 PPP1R3C PLXNA2 EIF6 CD82 SON HIVEP1 PPP2CB EGLN1 ADGRA3 AFTPH MYOC PRTN3 RPS29
PPME1 NUMB
